DECR2
Homo sapiens, CM4AI KOLF21J CRISPRi Gene Perturbation Atlas, Harmonizome

Up-regulated genes (209):
ACSBG1, ADAM20, ADAMTS18, ADAR, ADGRD1, ADRB1, AGFG1, ALDH3A1, ALG10, APLN, APOH, ARHGEF25, ASB12, ASIC2, ATP1A2, ATP6V0D2, ATXN10, BEND2, BLNK, BTC, C16orf78, C2orf66, C5AR2, CABP7, CACNA2D1,
CALML6, CARNS1, CCDC121, CCDC125, CCDC166, CCL5, CCR3, CCR5, CD226, CD300LG, CD34, CD79A, CEBPE, CEP295NL, CGA, CHAT, CHIT1, CIB4, CIDEB, CMTM2, CMTM5, CPED1, CRYGN, CTAGE15, CXCR6,
CYP3A4, DDC, DDX10, DDX4, DEFB134, DERPC, DMBX1, DNAJC24, DPH1, DRC1, DRC7, DSC1, EBI3, EDN1, EMP1, ENDOU, ERVW-1, ESAM, EXOC3L4, EZHIP, FAM151A, FAM186A, FCN1, FPR1, GBX2,
GFOD2, GGT5, GLYAT, GPD1, GPR119, GPR52, GPRASP3, H2AC16, HAUS1, HMX3, HNF1A, HPGD, IER5L, IFITM5, IL31RA, IRGQ, KCNA1, KCNJ1, KCNK9, KLF1, KLK4, KLRG1, LCNL1, LCP2, LEP,
LGALS14, LILRB3, LOC124903372, LOXHD1, LRRC14B, LRRC32, LRRC63, LRRC74B, LRRTM1, LY6L, MAMDC4, MAP3K19, MED12, MEIKIN, MESP1, MSANTD2, MTHFR, MUCL3, MYO1G, NANOGNB, NAPSA, NCAM2, NEURL3, NHLRC1, NLRC3,
NOD2, NOX1, NPIPA8, NPIPB5, NPIPB8, OR10AG1, OR10H1, PAGE4, PCBD1, PCNX4, PCSK9, PDE1B, PIWIL1, PLEKHA6, PODN, POLR2A, PRKD3, PRL, PRR20G, PSORS1C1, RAB7B, RAG1, RBM24, RCOR1, RGPD4,
RHEX, RLBP1, RUFY4, RYR1, SCIMP, SEMA3E, SIGLEC15, SLAMF6, SLC22A11, SLC22A13, SLC22A9, SLC2A5, SLC5A7, SLC5A9, SLC6A2, SLC7A4, SMIM38, SNRPB, SPACA1, SPARCL1, SPDYC, SPINK13, SPOCK2, SREBF2, STRC,
SUSD2, TANC2, TBC1D22A, TBX4, TBXT, TCEA3, TDRD10, TECRL, TEX36, TFB1M, TH, THBD, TIMELESS, TMEM167B, TMPRSS4, TNFRSF19, TNFRSF9, TOMM22, TOR1AIP1, TPPP2, TREX2, TTC16, UBR7, UFSP1, UROC1,
USP34, VN1R1, VPS37B, VPS52, WEE2, ZIC4, ZNF723, ZNF775, ZP1
